Organism: Homo sapiens
Source: Enrichr library LINCS L1000 Chem Pert
Set type: genes differentially expressed after treatment with a drug or compound
Resource: https://clue.io/

Up-regulated or higher (144):
ZNF589 CSTF2T FXR1 COG7 CLPP ADAM20 NFIB CENPF SLC37A4 HCG4 NALF2 C6orf62 GPR132 ZNF395 ACOX3 DDR1 ATAD3A ANKLE2 DPEP1 DNAJC24 ART1 COL4A6 CALHM2 PRKAR1B BMAL2
HEMK1 B3GALT2 ODR4 KXD1 GCFC2 ARID1A UTP14A C1orf54 CCND2 ARRB2 DCLK1 PWP1 MAPKAPK5 H2BC21 RFC2 ZNF10 CDADC1 B3GAT1 RNF167 EGFR ST6GALNAC2 BTN3A3 ATP8A1 CAPZB P4HA2
CREBL2 HLA-B CSF3R GRIK2 ARHGEF2 LAMA4 CHD8 C3 ABCF2 NPC1 BMP8B OSGIN1 FGF5 HNRNPH2 GINS2 FAM149B1 IKBKB CX3CR1 CA9 AKT1 HCG4B GPC1 MEST ERAP1 TM9SF3
INPP5D CXCR4 B4GALT6 GNS JPT2 CHRD BGN CTDSP1 KLHL21 ADAM18 APLP2 BBIP1 AKAP13 EPYC KYAT3 CD44 BLK CTDP1 SMC1A HDGFL3 BMP4 CLDN5 SACM1L CTRB2 DAG1
BIRC5 FBXW12 CPS1-IT1 GAPDH DUSP22 HNF4G CORO1A ITPR1 FOXF1 ATP2B1 DDT CIB2 MPC2 ABCC6 NFE2L2 CYP2C18 ATP6V0E1 CHST3 ATN1 CRHR1 ESR1 MAP2K5 DDIT4 ATPAF2 COQ8A
CDKN2D CALM1 TSC22D3 CGGBP1 ESYT1 CCL18 C3AR1 HOMER2 ANKRD10 CD84 DCT ETAA1 IGFBP1 CPS1 EI24 ACTMAP REX1BD NSUN6 FAM184A

Down-regulated or lower (184):
ALAS1, TAPBPL, KCNAB1, TM4SF1, DCSTAMP, SPIDR, RADX, PDE4DIP, NPRL3, HBB, HNRNPD, NDUFAF7, INSRR, RAI14, KNG1, DTX3, NOX1, RPL39L, SIGLEC8, GNB5, CCDC144A, ABI2, CALM3, ABCD3, CENPN,
CCL8, COPS2, MAGOHB, KLHL27, ARHGAP19, GPD2, IPO9, KIAA0319L, RBM8A, ZNF365, HNRNPL, SLC4A5, HOXB8, IGFBP6, ZNF83, G6PC2, GZMB, KXD1, QKI, CRHR2, DBH, ERBB2, ERO1B, ARHGAP12, ZNF821,
TANC2, ZNF862, EPS15, CORO1C, STAT3, PPFIBP2, TCTN3, PLS1, PPIA, NAXD, EPHX2, NAV2, PTMA, WASHC4, LAG3, AHCYL1, ASF1A, SNTB2, PPIG, STAMBP, GTF2E2, LMF2, GPR85, DHRS2, FZD9,
HMGN5, GTF2H2B, DOCK6, KIFBP, GOSR1, CLEC7A, CCNC, CELF2, CACNA1I, PTPN13, EPX, BATF, DRD3, ECHDC1, KRT4, ITM2B, EZR, NUCB1, SEC61A2, SPINK1, REEP4, CDC42, CYP1A1, CDK9, CDC25A,
WWOX, CLTCL1, IER3, TBC1D9, CYP3A4, HSPA13, KCNQ2, PRMT8, LINC00574, CENPC, FRMPD4, ECPAS, MLN, CDK16, TALDO1, NET1, AJAP1, COL8A1, FN1, SNCA, KAT2B, COA1, DSG2, DPF2, SCAND1,
AHCYL2, NOP14-AS1, RETREG2, LHCGR, PTGER4, CALM1, ZNF91, OGDH, IGF1R, CIZ1, ACTL6B, GAPDH, DBR1, CRISP3, GABRR2, SYNGR3, PUF60, CALR, PGRMC1, KCNK7, MTFR1, SLC4A4, CBFA2T2, CRK, ETHE1,
CHRDL1, ABCC3, NPEPL1, GRM1, ZNF329, SMYD3, MAB21L1, SUGCT, CRY2, BICD1, HFE, LRTM1, ULK2, CDC27, CLOCK, ACO2, APPBP2, DLGAP4, GFPT1, CASC3, SPICE1, ARHGAP33, CLCN7, CLTA, FAM182B,
WDR83OS, CRYBB1, CNOT4, AKR7A2, KIF18B, CDC25B, EML3, CAST, EIF5A

Gene list: CPC016 NEU 24H-anisomycin-10.0
